Organism: Homo sapiens
Source: Enrichr library LINCS L1000 Chem Pert Consensus Sigs
Set type: genes differentially expressed after treatment with a drug or compound
Resource: https://maayanlab.cloud/sigcom-lincs/#/Download

Up-regulated or higher (245):
ARG2, RPL36AL, COLGALT2, ALAS2, OLFM4, MSMB, S100A8, FGF13, CENPU, KDM5D, SRGN, RTN1, FBP1, SEC13, SLC6A8, GNAS, MYLIP, TFPI2, BACE2, ATP5MC2, ELOVL2, TMEM158, LEF1, SRPRB, DACH1,
ARHGAP6, TKT, WIF1, TMEM255A, HIRA, MLF1, SCD5, IL13RA2, PRKAR2B, EGFL6, ERLIN1, ITGAM, ARL6IP1, TLK2, FCGBP, PTTG1, SNAP91, TSPAN7, ERAP2, DNMT1, AHSP, HPCAL1, CTSC, TLR4, CCN3,
CDC42EP3, PCLO, LMO3, HNRNPH1, ARHGEF3, MAGED1, REEP1, IFT57, NME4, UQCRB, ZNF83, PNMA8A, MGP, CRYBG1, CHPT1, LXN, EPB41L3, MYT1, EPS8, PCP4, SLC16A4, NETO2, TXNIP, SOX11, KBTBD11,
NREP, PLA2G15, MID1, TADA3, TATDN2, CCL5, HBB, HOXC10, TAF7, SCN3A, PLAT, NLGN1, PLCB1, SCN3B, NRGN, TIMM22, SFTPB, STX1A, COX5A, HMGN1, NOTCH2, L1CAM, FYB1, CTSE, SLC2A5,
PDGFC, GREB1, FGR, MAGEB2, CSGALNACT1, TRMT5, ADAT1, APBA2, PROM1, NR3C2, CD1D, CD44, RGS10, PTGER2, MRPL33, MNDA, SH3BGRL3, ADAMDEC1, ARHGEF9, SLC7A5, HRK, SPARC, ZNF804A, PRR16, FGL2,
EIF1AY, PLPPR4, NBEA, FCER1G, NEDD9, OLFM1, SMURF2, GNPTAB, CD1B, ARL6IP5, CYP39A1, RAD23B, CD1E, LYZ, ATP8A1, HMGB2, KCNN2, ITM2B, DOCK10, BEX1, GAP43, LDOC1, PRKCB, SNAP25, S100A10,
SLC15A2, HMGN2, RAN, CORO1C, CDH6, MAOA, SFTPA2, KCNJ16, EPHA3, SLC25A37, ADCY1, PPP3CA, MYBL1, LSM3, TYROBP, MMP16, G3BP1, FHL1, HPRT1, FLT3, RAP1GAP2, S100A9, PRC1, FCN1, DEGS1,
CHGB, PLAAT1, TMX4, XPO7, DEFA5, FOXF1, VIM, ATP6V0E2, RGS7, HCK, LDHB, JCHAIN, PIEZO1, CYBB, RPS4Y1, CCNB2, DNM3, BIRC2, SLC4A8, ITGAE, MAN1C1, GAD1, PRKCA, RUBCNL, ADAM22,
GPM6A, PLCB4, CMPK1, OXTR, RNASE6, XYLT1, GABRA2, ANOS1, RAB5IF, RNFT2, MMP7, G6PD, LRRN3, CHRM3, TBC1D9B, HBD, TSHR, NTRK2, NCAM1, IGFBP5, CLSTN2, TG, MAF, PTDSS1, ATP5PF,
PTPRO, ALOX5AP, TRIM2, GLIPR1, ADGRF5, CEMIP, TACC1, TRIM14, MRPL3, CTNND2, TBXA2R, SLC4A1, USP22, TSPAN9, GIMAP6, MAB21L1, REPIN1, ITGB2, ZEB2, PARP2

Down-regulated or lower (247):
ABAT, ABLIM1, ACKR3, AEBP1, AGR2, AGT, AHNAK2, AHSG, AKR1B10, AKR1C1, AKR1C2, AKR1C3, ALB, ALDH1A1, ALDH1A3, AMBP, ANKRD10, ANPEP, ANXA1, APOA2, APOB, APOH, AQP3, AREG, ATF3,
AZGP1, B3GNT2, BCAM, BCAT1, BECN1, BIK, BIN1, BMP6, BTG2, C1GALT1, C1R, C1S, C4BPA, C5, CALCA, CALML5, CALR, CAV1, CCDC69, CD59, CDKN2A, CDSN, CFB, CGA, CLTB,
CLU, COL4A5, COMP, CPT1A, CRIP1, CSRP1, CTNND1, CXCL6, CYP2C9, DHRS2, DSG3, DUSP1, ECHDC2, EFNA1, EGR3, ENPP2, EPS8L2, EREG, EZR, F2RL1, FABP5, FERMT2, FGA, FGB, FGFBP1,
FGFR3, FGGY, FGL1, FLG, FOS, FOXO1, FSCN1, FST, FZD5, GAB2, GAREM1, GAS1, GAS2, GATM, GC, GCH1, GPC3, GPX2, HMGCS2, HP, HPGD, HSPA2, HTATIP2, IFI27, IL1R1,
IL32, INHBB, IP6K2, IRF4, IRF6, ISLR, ITGAV, ITIH2, JUNB, JUP, KIF13B, KLK10, KLK11, KLK5, KLK6, KLK7, KLK8, KRT14, KRT16, KRT17, KRT23, LAMB3, LBP, LRRC15, MCAM,
MCOLN1, MFAP2, MMP10, MMP2, MMP3, MPC2, MT1E, MT1F, MT1G, MT1H, MT1HL1, MT1M, MT1X, MYO1B, MYO5C, NAB1, NAT1, NDRG2, NEFH, NFKB2, NINJ2, NNMT, NR4A1, NTS, NUDT9,
OASL, OLFML2B, ORM1, OSBPL1A, PDE8A, PELI1, PHYH, PI3, PIR, PLPP1, PLS3, PLSCR3, PLSCR4, PON3, PPL, PTGES, PXDN, RAB20, RASIP1, RBMS1, RBP1, RBP4, RDX, REC8, RESF1,
RGL1, RHOB, RHOD, RPA3, RUNX1, S100P, SASH1, SCGB2A1, SCGB2A2, SELENOP, SENP6, SERPINB1, SERPINB2, SERPINB3, SERPINB4, SERPINB5, SERPINF1, SERPING1, SFRP4, SGPP1, SH2D2A, SIK1, SIK3, SLC12A7, SLC27A2,
SLC2A6, SLC43A1, SLC43A3, SLPI, SNAI2, SNX7, SOD2, SOWAHC, SPARCL1, SPINK1, SPON1, SPON2, SPRR1A, SPRR2B, SRPX2, ST6GAL1, STK38L, TAGLN, TANK, TARDBP, TES, TF, TGFBR2, TGIF1, THBD,
THBS4, TM4SF4, TMEM14A, TNFAIP2, TNFAIP6, TNNT1, TPBG, TPM2, TPM4, TRIM29, TSPAN8, TTR, TUBA4A, TUBB2A, TXNDC9, UGT2B28, VCAM1, VPS72, VTN, ZDHHC13, ZNF395, ZNF423

Gene list: SA-101776
